CRCGN013_HEPG2_24H:K10
Homo sapiens, Harmonizome dataset Carcinogenome Chemical Perturbation Carcinogenicity Signatures

vorinostat 2.5 um perturbation at 24 h in HEPG2 (Carcinogenome)

Set type: small molecule perturbation
Association: gene-small molecule perturbation associations by differential expression of gene following small molecule perturbation
Measurement: gene expression by L1000 assay

Increased expression (509):
FOXO4, ALDOC, DNM1, TAC4, MLLT11, SKIC2, UBE2L6, ZDHHC6, NR1H2, CBR1, ST3GAL5, STX1A, H2BC12, CEBPZ, HMG20B, GNAI2, TBC1D10C, STXBP1, LGMN, HMOX1, PTPN1, LSR, DFFA, CIAO3, AMDHD2,
HERC6, GSTZ1, TIMP2, PLS1, USP6NL, DUSP6, MCOLN1, MAP7, DNAJB2, CCND3, PRKCD, TMEM50A, POLD4, CARMIL1, PLA2G15, ANO10, STIMATE, MVP, NUDT9, ALAS1, BPHL, PPARD, BNIP3L, MYC, COG7,
NIT1, CALM3, AARS1, H2BC21, ABHD4, RSU1, GRN, TERF2IP, LRP10, TMCO1, ABHD6, VAT1, CYTH1, INTS3, MYLIP, PIK3R4, TCEA2, KDM3A, IGFBP3, BORCS6, NFKBIE, CCDC28A, STXBP2, ZFP36, CAB39,
FKBPL, RPS6KA1, MNAT1, TBPL1, BACE2, MBOAT7, TCF15, NOL3, PDE6D, CNPY4, ARFIP2, PSMB8, SPEG, TIPARP, MAPK3, HDAC7, HLA-DRA, KIAA0319L, SPSB3, ZNF205, ITGA7, ATP6V1E1, KCTD17, DIPK1A, ARF3,
KIF5C, COG2, CLEC16A, WLS, RND1, RAB11FIP1, CYB561, ZBTB22, HS3ST2, CYP11B2, CCDC92, CASP9, ATP6V1D, SYP, IFI6, ORMDL2, SHC1, SNAPC2, PPP4C, TARS2, TNFSF12, UNC93B1, CDKN2D, PPM1D, IQCC,
TNFSF9, ARHGAP29, CEBPD, SIGIRR, DCAF10, ELAVL3, RBKS, ADRA2C, BBC3, WDR19, PTPN12, SLC25A44, LRPAP1, SLC35A3, SFTPB, TLE6, ICAM1, MRNIP, RASA4, APBB1, FAM110D, ARHGEF18, BIN3, TUBB2B, ZKSCAN4,
GNS, NAPSA, LIG4, GPR162, SNPH, MXI1, TUFT1, SETD3, METTL25B, RB1CC1, WDR25, CCDC71, H1-2, KHDC4, UBE3C, NFKBIL1, DDB2, HDAC5, PLA2G7, CYTH3, H2BC5, RIGI, ID2, ROM1, TXNRD1,
STAT3, PTMS, CD9, H2AC6, SETD1A, PLCH2, SORBS3, GPATCH1, TRAPPC6A, IFIT1, PLPPR2, ZCCHC14, DZANK1, ZNF646, NPR1, SCPEP1, RPS6KB2, TARBP1, ARL3, RTN2, TRAFD1, TUSC2, RHOT2, TXNL4B, BAMBI,
ST8SIA4, SLC25A4, SNN, HPS5, MSRA, RNF170, ACBD4, CDIPT, EGR1, IFI44L, ARVCF, ATP6V1C1, GABARAPL2, USP18, DYRK3, DHX57, CYCS, NRBF2, SCGB1D1, SLC50A1, LIN37, CDPF1, NOSIP, TUBD1, ARMCX5-GPRASP2,
DAG1, INTS5, PRUNE1, SH3BP5, CYP21A2, ZNF696, RNF5, CLDN3, CGRRF1, DNAJC12, PI4K2A, PTP4A3, DENND2D, SIRPA, CALHM2, KIF16B, EFNA3, CDC42EP3, ATG2A, CHMP1A, TRIM62, ATP6V0B, PEX11B, FUZ, HPSE,
NME7, TCFL5, CHST8, CLPTM1, MDH1, TUT1, PPP1R11, PAIP2B, ERC1, MOSPD3, DPF1, TMEM121, ACP5, MTCH1, RBBP5, TUFM, RPA3, MMUT, TRADD, ROGDI, UGDH, ABHD8, HINFP, ARPIN-AP3S2, PINK1,
NIF3L1, TNFSF10, LDHC, FOXO3, SH2B1, RUNDC3B, FASTKD5, GSTM2, WHR1, REEP2, CORO1A, H2BC9, STAT2, PIK3R3, ALKBH1, FBXO2, TPMT, MACO1, FABP3, PPP2R5B, YPEL5, SEPHS2, RASAL2, ABCG1, HCFC1R1,
CABP1, LCMT1, HLA-E, TWF2, BCAM, AKAP8L, PRSS53, DKKL1, ATG4B, SFXN3, CHMP5, GDI1, OSTF1, ABCB9, PIK3R2, CTR9, PBXIP1, PTAFR, CALCOCO1, MAPRE3, SLC2A6, AMN, SHARPIN, OSGEPL1, GLCE,
NPL, RTF2, H2BC4, TEX2, TBXA2R, TUBA4A, DNAJC28, UCN, GSTP1, SDK2, H2AC25, CCDC25, SEMA6C, RNF13, DENND4C, KCTD13, OAT, CLSTN3, CD2BP2, DYNC2I1, MARCHF2, FLVCR2, CCL3L3, DHX40, PICK1,
KLF7, CLDN6, SBDS, ABCF3, LACTB2, TSHZ2, IL17RA, MLF2, HSD17B14, KIAA1614, PEPD, ZMIZ1, KLHDC3, PAFAH2, PEX3, MON1B, MTMR14, DHDDS, ZNF34, PSMD9, KATNB1, UEVLD, POLG2, ATP6V0A1, DHX58,
PHF1, SMUG1, PCSK1N, GOLGA7, SIRT4, IGHMBP2, MIOS, KATNIP, NPDC1, PIGH, SPI1, ACOT13, TAOK2, FGD6, CRK, DNAJB1, CYP2R1, DOC2A, INSM1, FAM131A, WIPI2, COPB2, CTBP2, BBS4, TOP6BL,
RABAC1, DUX4, FIG4, OCEL1, WFDC2, LDOC1, IFT57, CYP17A1, ACE, MED20, TRAPPC14, UBE2W, LZTS3, NGF, CRIP2, GRAPL, RASL12, GBA1, LIAS, CMTR1, SGMS1, ABCA7, IGF1R, MALT1, COL1A1,
TYW2, A4GALT, RUSF1, GRWD1, SLC38A12, FUCA1, SLC8B1, PXMP4, HNRNPC, ZNF184, SSBP2, RGN, PARG, MICU1, RNF40, MORN1, HECTD3, OGFR, HPCAL1, NECAP2, HEXIM1, HEY2, TCN2, TPPP, NFS1,
TEAD3, TIAM1, LBR, PCDH1, EMX2, GET3, KCNK3, ADAM15, KDM5A, RRS1, SLC22A17, DNAJB4, DHX16, CCL14, RAB3A, ABCA3, ACOT8, PTK2, KIAA0319, SSR3, CLBA1, GRK3, TRMT1L, BCCIP, EPN2,
ING4, KCNJ8, DPH2, SLC6A15, SLC12A9, RAB6B, JPH2, OSBPL1A, ARAP1, TLN1, ING1, DDX27, GAL3ST4, GPN3, SRP54, TSPAN12, ZNF322, SH3BP1, UNC45A, STUB1, TMEM59L, YTHDF1, PALM, TMSB10, APBB3,
NCOA3, MKLN1, LYVE1, GRIA2, ACTR3B, ZNG1A, CARD10, RGPD1, CELF3

Decreased expression (391):
ADI1, SLC5A6, PGM1, PSMG1, TCERG1, FOSL1, TLCD3A, KEAP1, UBE2C, HMGA2, ETFB, PLOD3, SUV39H1, RPIA, TIMM9, SLC7A5, STAP2, HSD17B11, SLC35F2, CCNA2, NFKBIA, CDC20, PPP2R3C, TRIB3, CCDC86,
DERA, LDHD, PLK1, PLEKHJ1, PCCB, CD320, PCBD1, AURKB, TMEM109, CDK4, TMEM97, POLE2, LRRC41, LOC124907782, GLOD4, ATF5, CRELD2, DCTD, CNDP2, SACM1L, SPAG7, MAPK13, SOAT2, TATDN2, CHEK1,
C5, ITGB5, ECH1, MRPS16, B4GAT1, NNT, NUP85, TCTN1, POLR2I, HEATR1, MYBL2, ST6GALNAC2, TNIP1, DECR1, GALE, CASP7, MRPL12, NT5DC2, FOXM1, DSG2, GTPBP8, GTPBP6, ISOC1, TPM1, CDK1,
DCK, ACOD1, SENP6, PHF2, KLHL21, MELK, SQOR, SLC35B1, TTC19, RAP1GAP, CRYZ, FGFR4, MICALL1, ABL1, ZBED1, PROS1, NSMAF, SPDEF, ENOPH1, FHL2, LSM6, CCNB2, EXOSC8, TIMCC, PROSER1,
SRMS, MYO19, ICAM3, TEAD4, SREK1, FAIM, NOP14, PPIC, POLE, CCNB1, HJURP, VDAC1, REEP5, NISCH, LYRM1, IBTK, CCDC59, MRPS2, PPARG, ANXA7, HMGCS1, IPO5, GNPDA1, NUP54, UBE2E3,
KIF4A, TM9SF3, RXYLT1, IDE, SYPL1, HADH, CDK5R1, TSPAN4, ASGR2, ZNF586, NUP88, CNPY3, PCK2, CDKN1B, PUF60, DEPDC1, ATXN10, ITIH2, FBXO7, OIP5, MTHFD2, ITGAE, IARS2, FXN, PTPN7,
SPAG4, OXCT1, BUB1B, CARS2, USP22, PPIP5K2, ZMYND11, SUMO4, DLGAP5, SOX4, MTR, TSPAN6, MCM5, AVEN, MAD2L1, CLN6, RCN1, TFDP1, PSAT1, KIF11, CD99, CDCA8, SCCPDH, DTL, F5,
GAS2, APOA2, GPN1, ASPM, ALDH18A1, HMGCR, LMNB1, GAR1, QTRT1, NCAPH, ASF1B, MATN3, FXYD3, CMPK1, FOXE1, TFF2, AMBP, SLC2A1, MRPL19, SNRPA, TOR1A, CPSF7, CHPT1, VAMP5, TIMELESS,
BNIP3, DNAJC9, PTPN9, MAPK1IP1L, ORM2, GTSE1, MAPK12, KIF14, HRAS, CASC3, DKK1, RBFA, CDT1, SLC20A1, POLA2, GPR15, UFC1, ERBB3, PON2, ADSS2, SPRY2, ACTR10, MLC1, ACOT2, TPX2,
SNRNP40, FBN1, NENF, BIRC5, KCNE2, CDC25A, NCK2, TRIP13, PFKL, CRTAP, CTDNEP1, TICAM1, VAV3, SMARCA4, AGMAT, RXRG, ANAPC1, HOXB7, EPS8L3, ALG5, CDC73, ANK1, PIP4K2B, GFPT1, NLE1,
SEC23A, MAPKAPK5, HLA-DOB, FST, LHX3, MKI67, PLEKHA6, AHSG, CHAF1A, SPATA20, GBE1, PYCR1, CASD1, IFRD2, SLC25A10, SCUBE2, ALDH5A1, RPL3L, KRCC1, MRPL35, ANP32B, CHD1, BACE1, CKM, SHMT2,
ZBTB35, DBF4, LSM5, ERMAP, PITX2, HMGN3, MYL5, PTX3, PPP2R3B, RPH3AL, UBE2E1, PAX1, RCC1L, ILKAP, LRIG1, COPS3, SRD5A3, PPP1R8, KIR2DL4, ASPSCR1, ENOSF1, GINS2, RNF144A, ECPAS, C1QBP,
STEAP3, TRAF1, TERT, PPIE, LTBP1, SCMH1, XRCC3, ELOVL1, CYP2C19, PCNT, COCH, DDX3Y, MYO5C, NLRX1, ANXA6, WTAP, ADORA2B, PAICS, MAGEL2, APOH, PGLYRP4, ELAC2, BRCA1, SSH1, LRRC40,
AP4M1, EDA2R, URB2, PIEZO1, ENDOG, AIMP1, LMF2, APOB, SGCG, CENPN, PSTPIP2, PARVB, MDN1, TIMM13, MRPS7, HMMR, DNAJC2, COA3, MRM3, THOC1, KRT13, TF, ATP9B, LRP12, ARL14,
TNFRSF4, NSD2, LAD1, RFC3, LRRC47, APIP, GH1, NID2, RWDD3, MRPS27, EI24, POLR1G, REV1, APOE, LOC100652777, ERAL1, AFG3L2, PRDX4, EXOSC9, FAM193A, CCR8, CXCL8, PLK4, APOBEC3A_B, PRC1,
MYL1, FBF1, PRAF2, VRK2, FANCI, HDDC2, TTR, LAGE3, CLEC11A, THOC7, HSD17B2, CEP170, LAP3, TFPT, PYGL, ERBB2
